Set: CPC004 HEPG2 6H-triciribine-10.0
Species: Homo sapiens
Database: Enrichr library LINCS L1000 Chem Pert
Set type: genes differentially expressed after treatment with a drug or compound
Resource: https://clue.io/

Up-regulated or higher (159):
AASS ABHD2 ADAP2 ADCYAP1 ADH5 AIP AKR1B1 ALOX5AP ANKRA2 AOX1 APEH APOO AQP1 ARCN1 ARHGAP28 ARHGEF2 ARHGEF3 ARID5B ARPC2 ARRB2 ASIC2 ASPN ASXL2 ATP11A ATP2B1
ATP2B3 ATP2C1 B3GALT1 BAG3 BBS4 BBS9 BCLAF1 BCR BGN BLVRB BMP7 BOP1 C11ORF48 CA4 CACNG4 CACNG5 CADM4 CAPZA2 CARMIL1 CAV1 CAV2 CCHCR1 CCL5 CCND3 CCNF
CCR9 CD86 CD8A CDC40 CDC42EP2 CDHR1 CGGBP1 CGREF1 CHD8 CHRNA9 CLDN7 CLINT1 CNPPD1 COL10A1 COPS3 CROCC CST8 DHRS7 DIP2C DKK3 DNAI2 DNAJC1 DNAL4 DNASE1L1 DPP6
DPYSL3 DYNC1I1 EHMT1 EIF2B3 EPHA3 ERAP1 ERLIN1 EXTL3 FAM13A FAM149B1 FBXO9 FDFT1 FFAR3 FGD1 FGF5 FMO2 FOXF1 FUBP3 GAS2 GRM7 GUCA1A HAUS5 HCG4 HCRT HDAC6
HEBP1 HERPUD1 HGD HIRA HLF HLTF HNF4G HNRNPAB HOXA1 HSD17B11 HTATSF1 HTR5A IGSF9B IL4R JPT2 KCNJ12 KIF5C LRP10 NUSAP1 P4HTM PAN2 PAPPA2 PAX8 PLEKHH3 PMM2
PPARG PTK2B PTPRK RAC2 RBM15B REEP5 RFX5 RNMT SFN SH3BP5 SLC5A6 SMC1A SMNDC1 SORBS3 SPAG7 SPEN SYNGR3 TBC1D1 TLCD3A TNIP1 TP53 TUBB6 URI1 UTP14A ZNF451
ZNF783 ZNF787 ZNF79 ZNHIT2 ZNHIT3 ZSCAN12 ZSCAN16 ZYX ZZEF1

Down-regulated or lower (113):
- IGFBP1 (insulin like growth factor binding protein 1)
- CTTN (cortactin)
- NT5DC2 (5'-nucleotidase domain containing 2)
- TGM2 (transglutaminase 2)
- DNAJC9 (DnaJ heat shock protein family (Hsp40) member C9)
- FXR1 (FMR1 autosomal homolog 1)
- CD7 (CD7 molecule)
- ACRV1 (acrosomal vesicle protein 1)
- EDEM1 (ER degradation enhancing alpha-mannosidase like protein 1)
- ICAM3 (intercellular adhesion molecule 3)
- DPT (dermatopontin)
- NR3C2 (nuclear receptor subfamily 3 group C member 2)
- TOP2A (DNA topoisomerase II alpha)
- P2RY2 (purinergic receptor P2Y2)
- GZMK (granzyme K)
- COPB2 (coat protein complex I subunit beta 2)
- H1-10 (H1.10 linker histone)
- BLOC1S1 (biogenesis of lysosomal organelles complex 1 subunit 1)
- ARTN (artemin)
- IDH3A (isocitrate dehydrogenase (NAD(+)) 3 catalytic subunit alpha)
- IGFALS (insulin like growth factor binding protein acid labile subunit)
- AGBL3 (AGBL carboxypeptidase 3)
- EPS8L1 (EPS8 signaling adaptor L1)
- PPP2R5D (protein phosphatase 2 regulatory subunit B'delta)
- PPIG (peptidylprolyl isomerase G)
- CDK2AP1 (cyclin dependent kinase 2 associated protein 1)
- MPC1 (mitochondrial pyruvate carrier 1)
- AMOT (angiomotin)
- EPB41L1 (erythrocyte membrane protein band 4.1 like 1)
- APOA1 (apolipoprotein A1)
- DTNA (dystrobrevin alpha)
- GMNN (geminin DNA replication inhibitor)
- NRP1 (neuropilin 1)
- ATP2A2 (ATPase sarcoplasmic/endoplasmic reticulum Ca2+ transporting 2)
- ELK1 (ETS transcription factor ELK1)
- COL2A1 (collagen type II alpha 1 chain)
- ACTL7A (actin like 7A)
- DOCK6 (dedicator of cytokinesis 6)
- EIF1 (eukaryotic translation initiation factor 1)
- CEP135 (centrosomal protein 135)
- HESX1 (HESX homeobox 1)
- CDK16 (cyclin dependent kinase 16)
- AGXT (alanine--glyoxylate aminotransferase)
- LBP (lipopolysaccharide binding protein)
- ABCC8 (ATP binding cassette subfamily C member 8)
- IDH2 (isocitrate dehydrogenase (NADP(+)) 2)
- CD164 (CD164 molecule)
- ADSS2 (adenylosuccinate synthase 2)
- RBCK1 (RANBP2-type and C3HC4-type zinc finger containing 1)
- CCL4 (C-C motif chemokine ligand 4)
- DLK2 (delta like non-canonical Notch ligand 2)
- IGFBP2 (insulin like growth factor binding protein 2)
- RMC1 (regulator of MON1-CCZ1)
- ALDH6A1 (aldehyde dehydrogenase 6 family member A1)
- CAPRIN2 (caprin family member 2)
- HUNK (hormonally up-regulated Neu-associated kinase)
- HTR3A (5-hydroxytryptamine receptor 3A)
- ERG (ETS transcription factor ERG)
- EDNRA (endothelin receptor type A)
- DDX47 (DEAD-box helicase 47)
- P2RY14 (purinergic receptor P2Y14)
- EPRS1 (glutamyl-prolyl-tRNA synthetase 1)
- NRG1 (neuregulin 1)
- FDPS (farnesyl diphosphate synthase)
- NPM1 (nucleophosmin 1)
- CCL27 (C-C motif chemokine ligand 27)
- NR1H2 (nuclear receptor subfamily 1 group H member 2)
- CALM1 (calmodulin 1)
- AKAP17A (A-kinase anchoring protein 17A)
- AFF1 (ALF transcription elongation factor 1)
- LHFPL6 (LHFPL tetraspan subfamily member 6)
- HTR2C (5-hydroxytryptamine receptor 2C)
- ASS1 (argininosuccinate synthase 1)
- CHMP7 (charged multivesicular body protein 7)
- ZNF83 (zinc finger protein 83)
- CACNG1 (calcium voltage-gated channel auxiliary subunit gamma 1)
- CYP2E1 (cytochrome P450 family 2 subfamily E member 1)
- H2BC8 (H2B clustered histone 8)
- CD320 (CD320 molecule)
- CPSF7 (cleavage and polyadenylation specific factor 7)
- CHST3 (carbohydrate sulfotransferase 3)
- CCL22 (C-C motif chemokine ligand 22)
- ABHD5 (abhydrolase domain containing 5, lysophosphatidic acid acyltransferase)
- MAPK13 (mitogen-activated protein kinase 13)
- KRT31 (keratin 31)
- RAB27A (RAB27A, member RAS oncogene family)
- HUS1 (HUS1 checkpoint clamp component)
- NSUN5 (NOP2/Sun RNA methyltransferase 5)
- CALCRL (calcitonin receptor like receptor)
- C6orf62 (chromosome 6 open reading frame 62)
- ABR (ABR activator of RhoGEF and GTPase)
- AP2B1 (adaptor related protein complex 2 subunit beta 1)
- H2AC11 (H2A clustered histone 11)
- NPY6RP (neuropeptide Y receptor Y6, pseudogene)
- MAPRE3 (microtubule associated protein RP/EB family member 3)
- ITGA2 (integrin subunit alpha 2)
- ARSD (arylsulfatase D)
- DTX2 (deltex E3 ubiquitin ligase 2)
- ZNF821 (zinc finger protein 821)
- GNAO1 (G protein subunit alpha o1)
- AGGF1 (angiogenic factor with G-patch and FHA domains 1)
- ERG28 (ergosterol biosynthesis 28 homolog)
- BBIP1 (BBSome interacting protein 1)
- AGPAT5 (1-acylglycerol-3-phosphate O-acyltransferase 5)
- TJP1 (tight junction protein 1)
- FAM163A (family with sequence similarity 163 member A)
- TIMM17B (translocase of inner mitochondrial membrane 17B)
- DHX38 (DEAH-box helicase 38)
- CALM3 (calmodulin 3)
- NIBAN1 (niban apoptosis regulator 1)
- LRIT1 (leucine rich repeat, Ig-like and transmembrane domains 1)
- FAM120A (family with sequence similarity 120 member A)
- PDIA6 (protein disulfide isomerase family A member 6)
